Compound: fisetin
Species: Homo sapiens
Database: DSigDB
Evidence: expression signature from Connectivity Map microarrays

Down in PC3 cells (541):
ACBD3, ADNP, ADNP2, ADO, ADRB2, AFG2B, AKAP1, AKAP10, ALG6, AMD1, ANKHD1, ANKHD1-EIF4EBP3, ANKRD17, ANKRD46, APPBP2, ARF6, ARHGAP29, ARID1A, ARID4B, ARID5B, ASF1A, ASNSD1, ASPM, ATG101, AURKA,
BAG2, BAG3, BAG5, BANP, BAZ1A, BCAR3, BCL10, BCL2L1, BCL6, BHLHE40, BIRC2, BPTF, BRD2, BRD8, BTG1, BTN2A1, BUB1B, C11orf68, C1orf174, C2CD2, CAMSAP2, CAPN7, CCDC51, CCN1, CCN2,
CCNA2, CCNB1, CCNE2, CCNG2, CDC27, CDC42SE1, CDCA4, CDCA8, CDK13, CDK7, CDV3, CDYL, CEBPB, CEBPZ, CENPA, CENPF, CEP170, CEP76, CFAP20, CHD1, CHD8, CHERP, CHIC2, CHSY1, CHTOP,
CKAP2, CKS2, CLDN4, CLK4, CLP1, CNOT2, COG2, COIL, COQ10B, CPSF7, CRK, CRKL, CSNK1D, CSTF1, CSTF2T, CTCF, CTR9, CUL3, CYP1B1, DBF4, DCUN1D4, DDX10, DDX3X, DESI2, DKK1,
DNAAF2, DNAJA1, DNAJB1, DNTTIP2, DPF2, DTL, DUSP11, DUSP4, DUSP5, DUSP6, DUSP7, DYRK1A, E2F3, E2F6, EAPP, EED, EFNB2, EGLN1, EIF1, EIF1B, EIF3A, EIF4A2, EPHA2, ERCC6L, EXO1,
EXOSC4, EXPH5, F2RL1, FADD, FAM53C, FBXL14, FBXO28, FEN1, FKSG49, FNBP4, FOSL1, FOXA1, FOXJ3, FZD8, G0S2, GADD45A, GCLM, GGNBP2, GMNN, GNL3, GOLPH3, GON4L, GORASP2, GPR37, GRAMD2B,
GRB10, GSPT2, GTF2B, GTF2E1, HCCS, HERPUD1, HES1, HEXIM1, HEY1, HIVEP2, HJURP, HMGB2, HMGXB4, HSPA1A, HSPA1B, HSPA6, HSPA8, HSPE1-MOB4, ICE1, ID1, ID2, IER2, IER3, IER5, IMP3,
ING2, INTS13, INTS5, IP6K2, IQCJ-SCHIP1, ISG20L2, IST1, ITPKB, JAG1, JMJD1C, JMJD6, JUN, JUND, KAT6B, KCTD7, KDM3A, KDM4B, KEAP1, KHDC4, KIF11, KIF23, KIFBP, KLF10, KLF4, KLHDC10,
KLHL21, KPNA2, KRCC1, KRIT1, LARP4B, LDLR, LINC00273, LINC00921, LOC100272216, LOC100506639, LOC101060181, LOC402469, LOC613037, LRIF1, LRRC47, LRRC8E, LUC7L3, MAD2L1BP, MAP3K4, MAP3K9, MAP4K3, MAPK6, MARCHF7, MAX, MBD4,
MCL1, MED13, MED17, MED6, MED7, METTL13, MFAP1, MGAT2, MICB, MIEF1, MINPP1, MIOS, MIR1248, MKI67, MKNK2, MOB4, MOGS, MPHOSPH10, MRFAP1L1, MRM2, MROH7, MROH7-TTC4, MRPS2, MRPS30, MRPS31,
MSANTD2, MSH6, MTCL1, MTERF3, MTF2, MYC, N4BP1, NAP1L2, NCALD, NCOA6, NDC80, NET1, NFE2L2, NFKBIA, NFRKB, NGDN, NIF3L1, NKRF, NOAZFP, NOL11, NOP16, NOTCH2NLA, NPIPB11, NPIPB3, NPIPB4,
NPIPB5, NPY1R, NR2F2, NRBF2, NRIP1, NT5C1B-RDH14, NUP153, NUP50, NUP62, NXF1, NXT1, ORC5, OSER1, OTUD4, OXSM, PAIP1, PANK3, PARG, PAXIP1, PCBP2, PCGF1, PDCD10, PDCD6, PDGFA, PDPK1,
PDS5B, PELO, PEX11B, PFKFB3, PHLDA1, PI4K2A, PIK3R3, PITPNB, PKN2, PLAU, PLEKHF2, PMM2, PNN, PNRC2, POLR1C, POLR1D, POLR2D, POM121, POM121C, POP7, PPARG, PPM1A, PPM1B, PPP1R10, PPP1R12A,
PPP1R15A, PPP1R8, PRCC, PROSER1, PRP4K, PRPF4, PRRC2C, PSEN1, PSMD12, PSRC1, PTRH2, PUM1, PUM2, PURA, PUS3, RABGEF1, RABGGTB, RAD54B, RAE1, RANBP2, RAP2B, RAPGEF2, RASA1, RBBP5, RBBP6,
RBM15, RBM22, RBM25, RBM34, RBM39, RBM5, RBM7, RCHY1, RDH14, RFC4, RGS2, RIN2, RIOK2, RIPK2, RIPK4, RIT1, RND3, RNF103, RNF111, RNF113A, RNF139, RNF34, RNF4, RNMT, RPP14,
RPS6KC1, RREB1, RRP1B, RSRC2, RSRP1, RYBP, SAC3D1, SAP130, SAP30, SART3, SAV1, SCHIP1, SEC62, SEL1L2, SEPHS2, SERTAD2, SETD5, SF3B4, SFSWAP, SGK1, SH3BP4, SHLD2, SHQ1, SIM2, SIRT1,
SLBP, SLC20A1, SLC25A16, SLC25A44, SLC30A1, SLC35F6, SLC38A2, SLC61A1, SLX1A-SULT1A3, SLX1B-SULT1A4, SMC3, SMC4, SMG8, SMURF2, SNAI2, SNORA4, SNORA63, SNORA81, SNORD14C, SNORD14D, SNORD19B, SNORD2, SNORD45A, SNORD45B, SNORD45C,
SNRK, SNW1, SON, SOX4, SOX9, SP3, SPDL1, SPEN, SPRED2, SPRY1, SPRY4, SQLE, SRP19, SRSF3, SRSF4, SRSF7, SS18L1, SS18L2, ST3GAL1, STK17A, STK24, SULT1A3, SULT1A4, SYBU, TAF1A,
TAF7, TBC1D31, TBC1D8, TBPL1, TCERG1, TCF7L2, TDG, TDP2, TENT4A, TFAP2A, TFAP2C, TFB2M, TGIF1, THAP11, THUMPD1, TIMM9, TIPARP, TLK1, TMEM223, TMEM70, TOB1, TPBG, TRIB1, TRIM24, TRIM27,
TROAP, TSC22D1, TSC22D2, TSPYL1, TSPYL5, TTC4, TTK, TTLL4, TXNIP, TYW2, UBC, UBE2B, UBE2G1, UBQLN2, UGCG, UMPS, UNC50, USP1, USP10, UTP25, UTP3, VANGL1, VEZF1, VPS37B, VPS37C,
WAC, WAPL, WASHC4, WBP11, WDR43, WDR47, WSB1, XBP1, XYLT2, YRDC, YTHDC1, YTHDF1, YTHDF2, YTHDF3, YY1AP1, ZBED5, ZBTB1, ZBTB11, ZBTB18, ZBTB35, ZC3H4, ZCCHC24, ZFAND5, ZFP36L1, ZFP36L2,
ZFTA, ZMIZ1, ZNF12, ZNF133, ZNF146, ZNF148, ZNF217, ZNF22, ZNF263, ZNF266, ZNF410, ZNF44, ZNF443, ZNF587, ZNF638, ZNF672

Up in PC3 cells (7):
APP, CST2, GULP1, IL13RA1, LTB4R, MUC5B, THOC6
